vorinostat-1000
Homo sapiens, Enrichr library Old CMAP

Set type: genes differentially expressed after treatment with a drug or compound
Resource: http://www.broadinstitute.org/cmap/

Up-regulated or higher (100):
ACSBG1 ACSF2 ADD3 AHNAK2 ALDOC ARMCX2 BAIAP3 CALCOCO1 CCDC28A CDKN2D CLGN CORO1A CPM CRISPLD2 CSRP2 CXADR CYLD CYP46A1 DHRS2 DLX2 DNAI7 DNAJB4 DNAJC12 DPYSL4 DZANK1
FKBP1B FSCN1 FYN GEM GLDC GLRX GLS GRK5 GTF2B HEY1 HOXA1 HSPA2 JAKMIP2 KIAA0513 KIF13B KIF5C LIMA1 LYST MAP1B MAPRE2 MAST3 MMD MPP2 MT1H MT1X
MT2A NEAT1 NEDD9 NEK1 NEU1 NPC1 NXN OASL PADI3 PCDH9 PDE4DIP PELI1 PIK3CD PKIA PRPH PTCH1 RAB3A RGL1 RGS2 RND1 RPS6KA5 RTN2 RUNDC3B SAT1 SELENOP
SERPINB5 SERPINB9 SERPINI1 SFXN3 SH3GL3 SIRT4 SLC17A7 SLC31A2 SREBF1 ST3GAL5 STON1 STXBP1 TBXA2R TIMP3 TMSB15A TRIM52 TUFT1 TXNIP ULBP2 WDR19 WDR47 ZCCHC24 ZDHHC11 ZNF10 ZNF204P

Down-regulated or lower (100):
ACKR3, ADNP, ADRA2C, AKAP8, AMIGO2, AP5S1, ARHGEF5, BANP, BATF, BRINP3, CASD1, CBFA2T3, CBR3, CCND1, CDT1, COIL, CTCF, CTDSP1, CUL1, CXCL12, DKK1, DTWD1, EFNA1, EGR3, EOGT,
EPN3, ERBIN, ESRP2, EXOSC10, FAM53B, FJX1, FOXA1, FOXC1, FOXD1, GABPA, GABPB1, GATA3, GMEB2, GTF2I, GTF2IRD1, HIVEP1, HOXC11, INHBB, IRS1, IRX5, KAT6B, KCNJ3, KEAP1, KIF15, LMNB1,
LOC171220, LRFN4, LTBR, MCM9, MEPCE, MEX3C, MSL1, MYC, NRIP1, NSD1, NUAK1, P2RY6, POGK, PPRC1, PRNP, PRR15L, RASGRP1, RBM23, RCOR3, RPRD2, SEMA4C, SETD1B, SFMBT1, SLC35F2, SLC37A1,
SLC6A14, SMG5, SREK1, STBD1, STC2, TCEAL1, TGFB3, TGIF1, TLCD3A, TOE1, TRIB3, TRIM16, TRIM8, TRPS1, TSKU, UBTF, VRK2, XBP1, YJU2, ZBED1, ZC3H4, ZHX2, ZIC1, ZNF32, ZNF787
